Organism: Homo sapiens
Source: Enrichr library LINCS L1000 Chem Pert
Set type: genes differentially expressed after treatment with a drug or compound
Resource: https://clue.io/

Up-regulated or higher (100):
ABCC3, AGR2, AKR1B10, ARID5B, ATF3, BHLHE40, C7, CD24, CDKN1A, CEACAM6, CFLAR, CHL1, CLC, CLDN10, CXCL2, CXCL8, DAPK1, DDIT3, DDX3Y, DEPP1, DNAJB1, DUSP1, EDN1, EFNA1, EFNB2,
EIF4A1, ENC1, FGFR3, FLRT2, FOSB, FOSL2, GADD45A, GADD45B, GDF15, GEM, GMDS, GNAI1, GOLGB1, HCAR3, HDAC6, HES1, HNRNPH1, HOPX, HSPA1A, HSPA6, ID2, IER3, IER5, IFRD1, IRS2,
JUNB, KLF10, KLF2, KLF6, KLHL21, LDLR, LGR4, LYPD1, MAFF, MXI1, NEDD9, NFIL3, NFKBIA, NIBAN1, NMI, NR4A2, NUPR1, OSBPL1A, PCSK5, PDLIM5, PER1, PLK2, PMAIP1, PPP1R15A, PRG2,
PTGER4, PTGS2, PTPN13, RALA, RGS1, RGS2, RIPK2, RPL10, SAT1, SIK1, SLC2A3, SLCO1B3, SMARCA2, SOD2, SOX4, STX16, STX1A, SYBU, TICAM1, TMEM100, TNFAIP3, TSC22D1, TSC22D3, TSPAN8, ZFP36

Down-regulated or lower (75):
ADIRF, AK1, AKIRIN1, ANPEP, ARMCX2, BTBD3, CASP3, CCNE2, CCR2, CCR7, CD200, CD9, CDC25A, CEMIP2, CLU, CRABP1, CRIP1, CST3, CTSB, CTSH, CTSZ, DICER1, DUSP14, EIF1AX, ENPP2,
EOGT, EPHX1, FASTKD5, FGF9, FKBP1B, FUCA1, GNG11, HMGA2, HOXC10, IL7R, INHBB, KRT23, KRT5, LAMP5, LEF1, LPXN, MAT2A, NDRG2, NDUFV2, NETO2, NID1, OLFM4, PCP4, PDGFA, PDP1,
PFN2, PHYH, PLK1, PPIF, PTPRE, PUDP, RAB38, RCN2, RNASE6, SCNN1A, SDC1, SDC2, SELL, SEPHS1, SESN1, SLC16A3, SLC38A1, SLC39A6, SNN, SRSF6, TACSTD2, THY1, TLR4, TMEM158, TNC

Set: LJP006 HME1 3H-torin-1-10
